Screen: Cell-essential genes in AsPC-1
Species: Homo sapiens
Database: BioGRID ORCS
Description: Genes with a Scaled Bayesian Factor (BF) greater than 0 were identified as fitness genes (hits) for this cell line in this CRISPR screen. The modified BAGEL analysis computed gene-level BFs by the sgRNAs by averaging them instead of summing them. A 5% FDR threshold was used.
Cells: AsPC-1 (Pancreatic Adenocarcinoma Cell Line)
Setup: Timecourse, 14 Days
Phenotype: cell proliferation
Library: Human CRISPR Library v.1.1 (CRISPRn, knockout, Cas9)
Format: Pool, negative selection
Genes scored: 17995
Analysis: BAGEL
Hit criterion: Score.1 (Bayes Factor) > 0.0
Study: Behan FM (2019), PMID 30971826

Hits (1248):
NUTF2 NUP93 NPIPA5 SNU13 NCBP2 NARS1 MED20 MED11 MAT2A KRAS KIF11 IPO13 HMGCS1 H2BC9 H2BC7 GYPE GINS2 FAM86B1 EIF4A3 EIF1AX EIF1 DYNC1I2 DHFR DHDDS CTDP1
COPB2 CDT1 CDC7 CDC27 CDC16 BCL2L2-PABPN1 BCL2L1 BANF1 ATP6V1A ATP6V0D1 ATP6V0C AQR ANAPC10 ABCE1 YRDC YARS1 XAB2 VPS25 VCP UBL5 UBE2I TYMS TSR2 TICRR THOC2
TCP1 TBC1D3F SUPT16H SS18L2 SRSF3 SRSF2 SRP54 SPC25 SPC24 SNRPG SNRPF SNRPE SNRPD3 SNRPA1 SMU1 SF3B5 SF3B3 SF3B6 SEC61A1 SARS1 RRM1 RPSA RPS8 RPS7 RPS4X
RPS3 RPS29 RPS28 RPS23 RPS21 RPS20 RPS19 RPS18 RPS15A RPS15 RPS12 RPS11 RPL5 RPL37A RPL34 RPL32 RPL31 RPL3 RPL27A RPL23 RPL21 RPL19 RPL18A RPL17 RPL15
RPL13 RPAP1 RPA3 RPA1 RGPD6 RBM39 RAN PUF60 PSMD3 PSMD12 PSMD11 PSMC4 PSMC3 PSMB6 PSMB3 PSMA6 PSMA3 PRPF38A POLR2L POLR2K POLR2F POLR2C POLR2B POLR2A POLD1
PLK1 PHF5A PFDN6 PDPK1 PCNA RPL30 BCAS2 RPL11 PSMB1 PKMYT1 LSM7 MED27 SF1 ELL CENPM MED30 SF3A3 GTF2B NUDT21 SRSF1 PSMD2 PPWD1 NSF FAU USP39
MFAP1 NPLOC4 TMED10 POLA2 IGBP1 HSPA9 POLR2G MYC RUVBL2 HAUS6 TUBGCP4 GPKOW SUPT5H SNW1 CDC45 PRPF19 RHEB MED4 CNOT3 CLP1 KAT8 CDC5L UBTF DDX3X PSMB2
CMPK1 CCT8 PAFAH1B1 PSMB4 CKAP5 SKP1 RPL8 GINS1 CSE1L MCM7 POLR1F CIAO3 SPDL1 ATP6V1H PSMA2 HNRNPK RANGAP1 ALG2 COPB1 DTL CCNK H2BC3 RPL12 WDR33 CTCF
NUP85 NAA50 AARS1 CCND1 LSM2 SBDS MED6 SNRNP200 SCFD1 ALYREF CENPC GPN2 GTF2E2 EIF4A1 SF3B4 TANGO6 TUBB CDC20 RPL26 ACTR10 KIF18A PSMC1 RIOK1 PRPF31 LUC7L3
PHB2 UBA52 SFPQ UXT NCBP1 GTPBP4 MED28 PPIL4 RPL7L1 PSMA5 EIF3B TSG101 TUBGCP3 SNRPD1 EFTUD2 CRNKL1 CCT3 RPS14 PCBP1 GINS4 NRDE2 KLF5 RPL7 KARS1 PSMC2
PSMD6 IARS1 DTYMK SSU72 RRN3 PFN1 RPA2 ANKLE2 NUP133 MCM2 DHX8 RPL23A EIF2B2 PSMB5 KIF23 GMPS IMP3 CHMP6 POLR2H POLR2E EEF1A1 USPL1 CTPS1 ORC6 PPP1R10
KIN RPS5 PABPN1 USP5 ISCU ERH WDR43 RPLP1 CFAP298 SART3 PRELID1 U2AF2 NAMPT NSA2 DHX37 UFD1 MCM3AP SNAPC3 COPZ1 SUPT6H CDK11A KPNB1 INTS11 CHEK1 EIF3A
CARS1 SMC4 DBR1 LRR1 RPL36 MDN1 NEDD1 PRC1 FBXO5 SENP6 QARS1 SAP30BP PSMA7 DHX15 CDK1 DYNLRB1 MAD2L1 ECD TUBGCP5 H2BC4 PPIL2 AKIRIN2 DARS1 EEF2 RPL10A
TBCB PHB1 WDR70 KLF3 SIN3A CENPK DDX56 SKAP2 TUBG1 HMGCR ATP6V1C1 SEC13 RBX1 CSNK1A1 MED14 LCE1E DDB1 PDCD7 DHX16 RPS16 NUF2 CDK9 EIF3D PMF1 CHMP2A
YPEL5 ZNHIT2 ATR RPAIN TUBA1C BIRC5 HAUS3 BRF2 TFIP11 RSL24D1 LSM4 MED18 PLRG1 KANSL2 SRSF7 SNUPN RBM25 AURKB RTF2 EFL1 GTF2A2 MED22 FZD5 TTC1 TRMT112
BYSL PRPF8 EIF2B4 CLSPN SRPRA CENPE CDC26 U2AF1 SRP19 CDC37 HAUS5 SNRNP70 PSMB7 ATP6V1B2 SNRNP27 PRIM1 COPA PRPF4 EFR3A VPS28 SSRP1 VARS1 HAUS7 TOPBP1 NAPA
PLGLB2 URI1 EIF2S3 TNPO3 ATP6V1E1 NUP88 DUT POLR3A POMP HNRNPL HAUS1 RAD21 SLC7A5 TOP2A RPL18 CDC123 UPF1 UROD PSMC6 YJU2 ATP6V1G1 PSMD14 RPS9 CENPN TUT1
RBM22 CCT2 BUD31 RAC1 RRM2 GPN1 AHCTF1 RPL27 MCM6 RNF113A RPL38 SACM1L CPSF3 WEE1 EIF3G MED17 MARS1 GMPPB HSP90B1 ABCF1 YBX1 COP1 SNRPD2 ANAPC1 DYNLL1
DDX47 ARL2 TXNL4A IPO11 TRAPPC8 PPP2R1A ZCCHC9 USP37 SF3A1 RPL14 POLR2I EIF3I TARS1 WDHD1 ZNF830 NUS1 POLR2D PSMD1 CLNS1A INTS9 SGO1 SF3A2 HAUS4 RPS13 EIF2B5
SNAPC1 RBBP6 RAB10 ACO2 NUP160 MPHOSPH10 THOC5 ADSL H2AC17 NIFK DAD1 WDR46 PIK3CA BRF1 PHAX LARS1 WARS1 SNRPB2 SYMPK DYNC1H1 SKA3 CCT4 ATP6V0B CDC73 PRELID3B
RABGGTA RBMX MED9 TSR1 RUVBL1 SF3B2 LTO1 LSM3 MAGOH NPAT ACTL6A RNF20 CTR9 MVK GGTLC2 FARSB RPL35A SDAD1 MCM5 EIF3F CCT7 ESS2 ATP1A1 KRTAP5-10 LTV1
POLD3 CWC22 RAE1 PGAM4 ATP2A2 COPE CHAF1B MED31 GTF2F2 NUDC GNL3 ARF4 ZBTB35 GAK HNF1A RPL13A COPS5 NRF1 GTF2A1 COPS6 SLC39A7 ZNF207 MTBP UBA1 SPCS3
ARCN1 PSMD13 CCNA2 U2SURP DIMT1 H3C13 TTC27 RIOK2 SNAPC4 RPL35 GNL2 WNT7B RRAGA PFDN2 BUD23 NUP214 BRIX1 TARDBP RNMT LSM5 SMC1A CDCA5 EXOSC3 MCRS1 MTOR
PYROXD1 POLA1 DDX18 SLC7A6OS WTAP WDR7 CAB39 RFC4 RPL6 SNAPC2 RABGGTB TUBA1B TUBGCP2 CAPZB CDC6 EIF2B3 CCT5 RPS6 DDOST MTREX SART1 NFYC VPS26A EAPP XRCC6
EIF2S2 DBF4 KANSL3 GBF1 TPX2 EIF2S1 TBP PSMA1 MAX RPL4 EIF1AD SLC1A5 RPS2 AP2M1 WBP11 DEFB125 PSMA4 DHFR2 RNF103-CHMP3 POLE2 H2AC16 ATP6V1D PPP1R2 RPL36A HSPA8
TRIM49D1 DCTN2 CHERP ICE1 DDX39B PPP1R12A DCTN4 NUP155 EIF4E MYRF IFITM3 NKAP DMAP1 CHMP7 SRP68 RPL24 UBE2H COPS2 ETF1 TSLIG1 GTF2IRD2B RTF1 NUDT4 PRPF38B GRPEL1
PMF1-BGLAP XPO1 DCTN3 UTP20 SLC9B1 EPRS1 H2BC11 PRMT1 MCM4 YTHDC1 MAK16 RPLP0 CSTF3 TPR ELOB ATP6AP1 RBBP4 MZT1 THOC1 SDE2 ALG11 EXOSC9 PNN AK6 NVL
RPAP2 FAM32A RNGTT BCCIP DHX38 EIF4G1 INTS2 AP2S1 RPLP2 CENPT RPTOR THOC3 PSMD7 TMEM258 MEPCE EIF2B1 NUP153 SLC38A2 SNRNP25 COPS8 HAUS8 PSMD4 CCT6A TCEAL7 RASA4
ZNF407 NUP205 GFPT1 ARIH1 SUGP1 SNRPB YAE1 RPS24 ATRIP DGCR8 EIF3CL PRAMEF6 PNO1 FARSA EIF3C SEC61G TGS1 EIF5 SMG1 TIMELESS VIRMA TUBGCP6 THOC7 NDC80 CDC40
SMC2 POLE DOCK5 PNMA6A KRTAP9-4 SLU7 ID1 UAP1 NEDD8 PPP4C DDX41 PDRG1 IGF1R TAF6 PRPF6 HNRNPC TFRC UBB KANSL1 IFNL2 KRT8 CHAF1A PWP2 NXF2 RPL22
KIF14 POLR3B PPP1CB LIMS3 NPM1 CDC23 NMD3 GTF3A LIMS4 DEFB114 DNAJC17 RFC5 SPOUT1 TTI2 LAMTOR3 FNTA ACTR2 NOP56 CACTIN UTP15 TCF7L2 CLTC SNRNP35 TOP1 TXN
H2BC13 MT1E INTS3 CHMP3 PCF11 TBCD TRAPPC3 RNPC3 ORC1 TTI1 SMG5 UTP11 KRTAP4-11 INTS8 HCFC1 NCAPG ANAPC2 NSL1 NUP107 SKA2 XCL1 GINS3 NAA38 EIF3M DDX20
GPN3 NAPG UBE2C RCL1 KNL1 UPF2 INCENP INTS4 RBM17 H2AC14 RACGAP1 LDHA LSM6 SAP18 RRAGC RPF2 SNRNP48 NUP50 ANAPC4 IRS2 PDCD2 MCM3 VCX2 GTF2H2C DDX10
ZBTB11 DSN1 THAP1 ISCA1 ZNG1A CPSF4 UBA2 NXF1 RPS10 EIF5A ANAPC5 SBNO1 RPS25 GARS1 ADSS2 BANP TNPO1 DONSON BRD4 OSTC MED7 DEFB106B WDR5 CIT BMS1
EIF5B IRF2BP2 SDHB DDX24 H2BC15 GTF2F1 MLST8 WDR3 ABT1 HARS1 TRIM48 COL1A2 PCYT1A RICTOR RPL28 MED10 CCDC174 MED21 CDCA8 POLD2 MED1 ISY1 RFPL4A CFHR3 ACTR3C
NRBP1 GOLGA6A MIS12 UMPS ARHGEF5 IK HDAC3 NOB1 SRCAP SMC3 PAM16 SAE1 NAT10 H2BC6 CENPU AAMP EXOSC6 HEATR1 RBM42 LCE1A KRT81 DUXA SRSF10 NOP58 PRPF40A
GRB2 PLK4 INTS7 GOSR2 EP400 DHX9 IMPDH2 CPSF6 PPP1R8 NIP7 AFG3L2 NOP14 YWHAE BUB1B RPS27A SLC4A7 NOP16 SKIC8 ALDOA DCTN5 RRP7A SRRT DDX6 RHOQ USP36
YWHAZ SDHD TOP3A DDX54 NUP43 TMA7 COXFA4 KRTAP4-2 RBM14 BDP1 ZNF479 OPA1 HINFP SPDYE1 BET1 ZNF486 ZNG1C RNF4 FERMT1 ISG20L2 CCDC59 PWP1 HSPA5 PPP3R1 USP17L5
GSTA2 ZC3H13 POLR1B CNOT1 KRTAP5-1 CPSF2 SKA1 OCM METAP2 STRAP VPS18 ATMIN ECT2 RRP15 KRTAP9-6 PELO RFC3 TINF2 DDX11 PSMC5 WNK1 WAC COX7B ZNF335 MAEA
CUL3 UBA6 SSX2 TIPIN TAF13 DR1 DNMT1 PRPF18 SUDS3 ESF1 RANBP2 RBBP8 PRAMEF5 SUPT4H1 RFC2 PPP6R3 ARL10 UBR4 RPF1 729574 INO80 H3-4 HSPE1-MOB4 NAA20 MAGED4
TBCC ANAPC11 ACTB YKT6 NOL7 SPIN2A RTEL1 SUPV3L1 ZNF148 NOL8 EIF4H LIMS1 POLR1A TBL3 ZPR1 DMRTC1 SEM1 SDHC TPSAB1 DEXI H2BC8 CENPW CYFIP1 COPG1 TAF1A
PDS5A VHL TPT1 TRPM7 TTC7A LCE1F CIAO2B RRS1 SMAGP ZNF83 ZNF69 SMC6 CCDC43 PSMD8 HSPE1 SMARCA5 NDUFS5 FNTB WASL MED24 BCAP29 VPS50 POLR3E NUP62 ARPC3
WDR36 ELOC CIAPIN1 ESPL1 MASTL THAP5 TAF1D RAD17 ATP6V1F CCDC178 AKR1B15 DCTN6 MED8 CRKL SETD1A TAF7 RFC1 PDCD11 CORT ITGB5 WAPL HMGN5 PFDN1 TRAPPC2 ADAM21
GEMIN5 AATF XRN1 PPIL1 TTF1 NAA30 ACTR1A TEAD1 CARM1 H2AC15 NOL6 KRR1 ANGPTL3 VCY TMSB4Y RHOXF2B USP12 KAT5 KRTAP4-8 RNASEK LSG1 ING3 EIF3J SUZ12 PIGH
MROH6 ZNF285 DHX36 PRP4K WDR75 RHOA INTS6 H2BC5 TIPARP GTF2IRD2 NOL10 SFSWAP POLR3F EXOSC4 MAD2L1BP NLE1 FSAF1 GNG11 NDE1 CRYGD CEPT1 NFYB UTP4 ZNF559 ATP5MF
TUBB4B ATP5MG ARGLU1 NOTCH2NLA SHOC2 DDX23 ZNF273 CTNNBL1 LGALS9 KRTAP5-11 HIKESHI NUCLEOLIN VDAC1 ACLY MED12 RAD51 WDR26 NFS1 MED23 PREB OTOP1 CDK4 PRR13 CTAG1B TRRAP
VPS33A KCMF1 TIMM44 PISD PON3 F8A3 YJU2B PPA2 HUWE1 SCLT1 SLC35A3 SRFBP1 RPL7A VPS16 NDUFB3 H3C14 CENPL H2AB3 RBMX2 MRTO4 EGFR ELP4 SCYL1 DDX46 SRSF6
TAF12 AQP12B SINHCAF GNL3L PPP1R7 CFAP96 RAP1A DROSHA FURIN GPS1 PELP1 MUC20 GMNN PTP4A1 ZNF593 KLRF2 GGTLC1 CENPI UBE2M PPP1CA H3-3B CMTR1 TFAP4 TAF10 ZC3H4
TRAPPC1 TRAPPC11 SLC35E2A NDUFB9 CES1 MRGBP POM121C IFNA13 INTS1 MT1B FCF1 IMP4 PRDX3 TMEM167A LCE2C DSG2 MTHFD1 HNF4A KRTAP9-2 H2AJ PPARG IFNW1 GID8 RPAP3 RHOXF2
GABPA H3C1 BUD13 PTPN11 HIRA PKN2 NASP MESD PIGK MBTPS2 SLC20A1 SNAPIN POLR3K MCM10 TOMM40 EBNA1BP2 SYF2 WFDC9 SRP9 UXS1 CNOT2 MRPL50 TIMM13
